Gene set: CLEC5A
Species: Homo sapiens
Database: Harmonizome dataset LINCS L1000 CMAP CRISPR Knockout Consensus Signatures
Description: C-type lectin domain family 5, member A. This gene encodes a member of the C-type lectin/C-type lectin-like domain (CTL/CTLD) superfamily. Members of this family share a common protein fold and have diverse functions, such as cell adhesion, cell-cell signalling, glycoprotein turnover, and roles in inflammation and immune response. The encoded type II transmembrane protein interacts with dnax-activation protein 12 and may play a role in cell activation. Alternative splice variants have been described but their full-length sequence has not been determined. [provided by RefSeq, Jul 2008] (NCBI Entrez Gene Database, 23601)
Link: https://ncbi.nlm.nih.gov/gene/23601
Set type: gene perturbation
Association: gene-gene associations by differential expression of gene A following perturbation of gene B
Measurement: gene expression by L1000 assay

Increased expression (250):
HS2ST1, TFPI, DNAJA3, LGALS13, ACAT2, CLEC2B, AQP3, FCGBP, S100A7, RXYLT1, CARHSP1, CPE, F2RL1, CXCL14, SET, MT2A, CD200, PLPBP, MT1H, WASHC4, FZD6, TOX, CXADR, COG7, MT1HL1,
IFI27, MT1F, RMND1, RNASET2, HSPD1, TNFSF10, ASH2L, GSTM3, HAL, SKAP2, ASCL1, BAMBI, SLC35A5, IFIT3, TYRP1, IFIT1, C7, RIGI, FABP7, DNTT, IFITM1, CEBPA, PELI2, F2R, LYZ,
UQCRC2, GLDC, ADGRG6, NEDD9, SP110, FHL1, IL6ST, HBB, AK4, ISG20, SPARC, NPM1, IFI16, HERC5, EIF2S3, ERLIN2, EDN1, STX7, CX3CL1, OAS1, RPP40, KRT13, KCNJ16, JPT2, TRIM22,
EIF3K, ERAP2, NSG1, ATP5PD, NUDT21, CHEK1, CDC42, RAB11FIP1, IL10RB, RBBP4, DPYD, PNMA2, EIF3I, IPO7, ID4, ENPP1, SPRR1A, BFAR, RSL1D1, CAND1, OAS2, SPRR3, CCN2, SH3GLB1, HSP90AA1,
SRPX2, MEN1, TMEM50B, ALDH3A2, DMAC2L, SELE, KCNJ15, CASP1, FLRT3, BCAT1, MRPL39, FCN3, BAALC, FBXO11, DNAJC12, PLSCR4, SPRR1B, MDFIC, NDUFS4, IFT52, GCH1, ATP9A, SCNN1A, CCT5, ESD,
MYO1C, KRT1, POLR3K, LAMP3, TAF9B, HOPX, GALNT6, HSPB1, MRPL19, TRMT2B, SYNPO, RBM34, ALDH7A1, MOCS2, ATP5F1C, TPM4, ACADM, PTPN1, HACD3, DUOX2, THBS2, NEBL, IFIT5, UBE2I, ARPC5,
MT1G, TFDP1, PCYOX1, GMDS, MPO, SLC16A4, PDE8B, TMEM47, PSMA7, PPT1, RPN2, CD52, XRCC5, TCEAL2, FRZB, GEMIN2, GAP43, CEACAM5, EDN3, PIGP, FAR2, SCRG1, COL8A1, GATA6, CARMIL1,
CFI, GNAI1, MT1E, PNO1, NRN1, TRIM14, ADPRM, COMMD10, TMT1A, CHIT1, AP4S1, MRPL18, RPL36, TMEM230, CASP10, SLC35E3, ALDH5A1, ADH5, GATC, NREP, MAT2B, CCT2, ARHGDIB, COX5A, TRIM5,
ADM, CAMK2N1, ID3, GDI2, NFIB, RFC2, SUPT3H, FABP1, TRAM1, GNS, ACAA2, HOMER1, PRSS21, PTPRZ1, PRKD1, RSAD2, RRAS2, PTGIS, VNN1, SMAGP, ZNF665, RCN2, ASF1B, VPS35, IFI44,
ABLIM1, DKK3, ME2, ERP29, LMO2, HYAL1, SSBP2, RPS26, PHACTR4, C12orf43, NUP37, TNFSF4, COX6B1, IVL, COQ9, RNASEH2A, RHOH, BHMT, LY96, SIRT5, LTA4H, PDIA3, UNC13B, IL13RA2, SLC25A24

Decreased expression (249):
FIS1, LTF, CYP1B1, PTGS2, HLA-DQA1, ACSL1, GPNMB, TGM2, TGFBI, ACADVL, ZBTB18, LRIG1, ZSWIM8, GADD45A, STC1, GREM1, TPSAB1, GRIA2, STK26, CHST2, PXN, IDO1, NAMPT, FTH1, C2CD2,
TNC, ITGAM, PILRB, ARPP19, MICALL2, LGR5, PDE4DIP, MMP1, PFKM, LCN2, CSF2RB, LYN, QPCT, APOD, GEM, NEAT1, PDE4A, RUNX3, EHBP1L1, MDK, HMOX1, RPL10, ADO, SMAD7, XCL1,
H1-0, KLHL21, JMJD6, CXCL8, ARID1A, AZGP1, GALNT3, RNASE1, TAC1, DEPTOR, FAM50A, SFRP1, EML3, EFHD2, TCN1, INPPL1, EMP3, DGKZ, SMTN, TNNT1, MET, UAP1, ASNS, KRT19, LMNA,
TNIK, CD8A, PDLIM4, EEF1A2, DNMT1, NFATC3, TRIO, PIP, RTN3, DLG5, TMPRSS4, SPRY2, PLK2, INHBA, P4HTM, TBCD, ALOX5, EFNB2, G0S2, CP, TNNC2, FAM117A, PMP22, CD14, MBL2,
VEGFA, MPRIP, SPON2, TAX1BP3, SERPINA1, CST7, IL2RB, BMP4, LAMP2, RAB40B, BAD, BASP1, FCER1G, GZMB, MAF, SLC4A2, ULK1, NXN, PLA2G7, KAT2B, PHLDA1, LGALS1, DUSP5, DAAM2, RAP2B,
CCN3, SORBS2, TBC1D9, IQSEC1, ENPP2, CHN1, TTN, MAFB, MLPH, SMARCA4, SIK3, DPT, PLXND1, MBTPS1, PLAUR, IER5, PHLDA2, CCDC92, EIF2AK2, IPO13, FAM3C, PDZRN3, KIAA0513, PLCB3, CCL4,
IL6, MCM7, RTN2, SGMS1, DNAJC2, ANPEP, TNFAIP2, CCL19, NEO1, VAMP1, TNNI2, RAMP1, DEGS1, CPSF4, PLEC, TPCN1, FLNC, KIAA0930, LTBP2, PFDN2, FAM168B, DMXL2, ZNHIT1, PSME4, GOLGA4,
TRRAP, SLC7A8, PLCL2, DST, TCIM, SLC3A2, PLPP2, BRD4, PTN, ABCA2, COL16A1, CAMTA2, TPPP3, BSCL2, CBX6, NOTCH2, SRRT, PENK, TGFB1, BIK, SLTM, LSS, RASGRP1, NKG7, MLF2,
CXCL13, EREG, FBLN1, RAB9A, AP2M1, CTSH, GBA1LP, NPC1, GAS6, MAZ, MAN2C1, MAST3, MITF, NISCH, ITGB4, PBXIP1, SFRP4, NAV3, TARP, GZMH, MAPK6, ASAP2, CXCL1, TRIM8, PKN1,
NCOR2, PIP4K2A, ODC1, REC8, CCL13, PLAAT3, MUC16, MARCHF8, EOLA2, GABARAPL1, C5AR1, KCTD5, MIR22HG, SLC36A1, LEF1, GCLC, SH3GLB2, ATP6V0A1, SRCAP, NIT1, CTSW, KLHL41, SPEN, ARL4A
